Gene set: B-Cell Baff Stimulation Burkitt GSE99768 1
Species: Homo sapiens
Database: Enrichr library RNAseq Automatic GEO Signatures Human
Study: GSE99768
Set type: genes differentially expressed between conditions of a GEO RNA-seq study

Up-regulated or higher (250):
A1BG, AC004813.1, ACTBP2, AD000671.6, ADAMTS17, AEBP2, AKR1A1, AL592183.1, AMMECR1, ANKRD33B, AP1S3, ARHGAP17, ARHGAP25, BACC1, BANK1, BATF, BCL11A, BIRC3, BMP2K, BORCS6, BTBD19, C12orf75, C14orf132, C5AR2, CCDC138,
CCDC28B, CCL5, CCND3, CCZ1, CD70, CD74, CDCA7L, CFAP97D1, CH17-385C13.2, CH507-9B2.3, CIITA, CLIP2, CLTCL1, CNGB3, CNPY2, CNTNAP1, COBLL1, COL1A1, COQ8A, CTA-313A17.3, CTD-2369P2.12, CTD-2545M3.6, CTD-3074O7.11, CTSH, CTTNBP2NL,
CUX2, CYP26A1, CYP2D7, DDIAS, DEDD, DENND4A, DGAT2, DIAPH3, DOCK10, DOK4, DUSP10, ECI1, EEF1E1-BLOC1S5, ERICH1, ETAA1, EXOSC3P1, FBP1, FBRS, FDXR, FGF22, FHIP1B, FNBP1, FOXK1, FRK, GALNT8,
GCDH, GINS3, GNA15, GOLGA2P10, GTF2H2C_2, GVQW1, HCG4P5, HCK, HLA-DMA, HLA-DMB, HLA-DOA, HLA-DPA1, HLA-DPB1, HLA-DQA1, HLA-DQB1, HLA-DRA, HLA-DRB1, HLA-DRB3, HLA-DRB4, HNRNPA1P10, HSPBAP1, HTRA4, ICAM1, IER5, IFI30,
IFIH1, IFT74, ILRUN, INPP5D, IQSEC1, IRF4, ITGA4, ITGAE, ITPRIPL2, JSRP1, KLC2, KREMEN2, LA16C-431H6.6, LTA, MACO1, MAML3, MAP3K14, MAP3K8, MCOLN2, MED19, METTL2A, MNS1, MOB4, MROH8, MRPL34,
MT2A, MTCL1, MTMR10, NAALADL2, NBPF10, NECAP2, NEK1, NFE2L3, NFKB2, NFKBIA, NFKBIE, NFKBIZ, NIBAN3, NLRP11, NOTCH2, NPL, NUDT4, OLFML2A, OTULIN, P2RX5-TAX1BP3, PCBD1, PCNX4, PDE7A, PEA15, PIK3CD,
PISD, PLEK, PLEKHH3, PLEKHO1, PLSCR1, POC1B-GALNT4, PPIAP22, PPP1R9B, PRICKLE4, PRIMPOL, PRKRA, PTMAP5, PYURF, RAB21, RAB29, RASA4B, RASSF5, RETREG1, RFX5, RHEBP1, RIMBP3, RIPOR1, RND1, RP11-1035H13.3, RP11-407P2.1,
RP11-458D21.5, RP11-468E2.4, RP11-474G23.1, RP11-500M8.7, RP11-632K20.2, RP11-632K20.7, RP11-958N24.2, RP4-756H11.5, RPL24P4, RPL39P5, RPS3AP26, RPS9, RPSAP19, RUNX3, S100A4, SAMSN1, SAP30BP, SDHAF2, SEMA4A, SEPTIN7P2, SERTAD4, SGK1, SGK3, SLC16A9, SLC45A3,
SMPD2, SNX11, SNX18, SNX8, SOBP, SPDYE15, SPIB, SPINK2, SRA1, STEEP1, STKLD1, SULT1A2, SYNE3, SYNGR2, TAP1, TAP2, TARS1, TBC1D19, TCEA1P2, TESC, TET3, TIAM2, TLR9, TM9SF1, TMX2P1,
TP63, TRAPPC10, TRIM44, TRPC1, TSPAN33, TXNRD2, TYK2, UBE2A, UBE2D1, UBE2L6, USP12, VAV2, VCF2, VPS45, VPS4A, WDFY4, ZBTB45, ZFAND6, ZNF280C, ZNF385C, ZNF407, ZNF487, ZNF613, ZNF804A, ZNHIT1

Down-regulated or lower (250):
AC012314.3, KLRC3, LTBR, RP11-977G19.10, PTPRN2, NCF1, GCHFR, DENND5B, C8orf44-SGK3, SLC48A1, RNFT1, YPEL1, MYBPC2, IFIT1, AC093838.4, AC073333.1, CXXC1, FAM167A, RP11-438J1.1, OR13A1, RP11-424C20.2, CERS4, TUBB3, C10orf105, PRXL2A,
SDK1, ZNF526, SAYSD1, PNOC, RAB40A, HIC1, LRP4, SLC2A1, GALNS, OPRL1, CREB5, UMODL1, ANKS6, ARMC10P1, NPIPA5, RP11-475C16.1, ABAT, MYOM2, BCL9L, KCNH2, NLRC3, IQGAP2, KLK1, IFITM3, IRF2BPL,
NCF1C, PNMA6A, FCGR2B, CEP97, ARL4A, SMAD9, ZFYVE27, RAB3D, PACSIN1, ST8SIA1, ABCA1, PTPN7, ZNF395, SMG1P4, ACE, ATP2B4, RP11-468E2.1, HK2, CTPS2, LRRCC1, AC012314.4, ABCG1, FZD3, GCNT1, JUND,
PTP4A3, PNMA8A, LMF1, EEF1A1P5, PRDM10, ADGRE5, TIE1, HMGB1P1, ALG8, NLGN4X, MEX3A, RASGRP2, REEP3, HMGN5, HMGB1P31, CIDECP1, RASSF6, PCGF2, CTB-133G6.1, RELL1, KIF26B, AL136097.1, MYO1G, FAM177A1, CTSB,
SLC2A5, GATD3, PFKFB3, IGFLR1, FGFRL1, AC012314.5, BCR, BCRP3, PPAN-P2RY11, ZACN, DNASE1, LEF1, PILRA, SNAI3, PGAM1, SHISA5, GOLGA8A, SPDYE10, CENPS-CORT, SELPLG, AC012314.1, CTC-435M10.3, FZD2, FXYD7, KLRC4-KLRK1,
CARMIL1, NPIPP1, LRIG1, PIANP, MDH1B, TTYH3, ABHD12B, NLRP7, SALL2, LDHAP3, DRP2, LSP1, FXYD5, CTD-2311M21.2, SHANK1, RP11-34P1.2, CTD-2319I12.10, ATP2A3, VLDLR, TRIB2, GPER1, RRN3P2, PRICKLE1, KIAA1549L, IGKV2-30,
CD24, RPS3AP6, AC027682.1, GUK1, BMP7, HNRNPA1L3, H2BC19P, INO80B-WBP1, CORO2B, FAM162A, RP11-183G22.1, TBC1D3B, AMDHD1, DEPTOR, CERK, RP11-298I3.5, KCNN3, DCLRE1C, GNB3, TRBC2, ZNF177, PGK1, AOC2, TPI1, SHANK2,
PDCD4, GTF2H2C, ESPNL, SPN, AC012314.6, AC240274.1, HERC3, GAPDHP61, PDZRN4, AC012314.2, ACAP3, RP11-296A16.1, TEN1-CDK3, MTND1P23, KIAA0319L, NR4A1, AKNA, SLITRK5, RAP1GAP2, RP11-514P8.7, RP11-864I4.1, LUZP1, ARHGEF18, CD27, MTCO2P12,
DNM1P51, EIF4EP2, MUC1, AVPR2, RP11-321N4.5, NME6, RP11-64K12.1, MGAT5B, ANKRD23, PTPRJ, FBXO41, BPGM, SLC43A2, LDHA, SNTA1, APLP2, CTD-2521M24.4, ACY3, CCDC106, NAV1, RGS18, RIMBP3C, UNC119B, PECAM1, AC026248.1,
ARHGEF10, TMEM266, CSPG4P11, PIP5K1B, LDHAP7, PPIAP14, RAB4B-EGLN2, CAMKK1, AFF3, HSPB1, SUSD3, TRIM8, RP11-876N24.1, JCHAIN, PLD4, KIAA2013, PI4KAP2, CCZ1B, AC009060.1, ITGAL, ATG4C, HIP1R, ZBTB18, PTAFR, CTD-3092A11.1
